CD6
Homo sapiens, Harmonizome dataset LINCS L1000 CMAP CRISPR Knockout Consensus Signatures

CD6 molecule. This gene encodes a protein found on the outer membrane of T-lymphocytes as well as some other immune cells. The encoded protein contains three scavenger receptor cysteine-rich (SRCR) domains and a binding site for an activated leukocyte cell adhesion molecule. The gene product is important for continuation of T cell activation. This gene may be associated with susceptibility to multiple sclerosis (PMID: 19525953, 21849685). Multiple transcript variants encoding different isoforms have been found for this gene. [provided by RefSeq, Dec 2011] (NCBI Entrez Gene Database, 923)

Link: https://ncbi.nlm.nih.gov/gene/923
Set type: gene perturbation
Association: gene-gene associations by differential expression of gene A following perturbation of gene B
Measurement: gene expression by L1000 assay

Increased expression (249):
MAGEA3 NEBL HSPB1 HS2ST1 TFPI CCN2 MT1H MT1X MTUS1 CXCL12 MT1G MT1HL1 MT1F FABP4 CXCL14 MT2A FCGBP MT1E ID3 EIF5A AQP3 MAGEA12 HBB SLC12A2 ISG20
PRSS21 CCNA2 RARRES1 MSX1 KRT5 ACTA2 PDE4B SLC39A8 CXADR KRT14 FHL1 S100P SRPX EDN3 AKAP12 PRAME SPARC NFIB DMD LRP4 ADGRG6 NRN1 CEACAM5 ADH1B SYNM
CRABP1 WFDC1 HSPD1 NTRK2 EIF2S3 FKBP5 ALCAM STATH SERPINB5 AKR1B10 KLF6 NNMT MBD2 HEY1 S100A7 ACTG2 ROBO1 C7 MAB21L2 DAXX ABCA8 DDB2 VNN1 SORBS1 NOLC1
PLPBP AQP1 FABP7 FABP1 HYAL1 PTPRZ1 CD163 NEDD9 HOMER1 PMP2 CRELD2 FERMT2 NFAT5 HOXB7 CEACAM1 POU4F1 IFRD2 CLIC5 NGRN SLPI DCHS1 IL6ST CEACAM7 COX5A AKAP8
TCN1 TFF1 GMDS DKK1 PCDH9 TCIM TRIM14 C1QA TGFBR2 ALDH1A1 FBLN5 MAGEA1 RBBP4 WASHC4 CFD MME ABLIM1 BGN EDNRB C1S HSP90AA1 PDE8B RCN2 RRAGD BRCA1
EDN1 LXN CHPT1 KLF4 FOXO1 SCGB2A2 CLEC2B PAPSS2 RHOB TXLNA ATP10B C1RL MBD1 BAALC EFNA1 CXCL5 SLC27A2 RRAS2 CSGALNACT1 SH3GLB1 PRPH MT1M OPHN1 CASP10 PRR4
PUF60 RNASET2 CX3CL1 TRIM29 SET DKK3 CBFB CD93 STOM MARCKSL1 WWC1 MPO PLSCR4 PEBP1 LGALS4 GIMAP4 MRPS31 F3 PIGP TFDP1 VWF C1QB DLST MCL1 SLC39A14
WIPI1 STK10 CYP3A5 TFAP2C SMAGP ASXL2 VSIG4 PIP LINC00623 PDLIM2 KRT15 CRK CTTN MKI67 TMEM50B ACKR3 SELE ZFP36 TYRP1 GCH1 POF1B GIMAP6 IKBKE F2RL1 TPM2
ESD CCNB1 LYVE1 SLC2A5 PTCH1 RAB29 PI3 PRKACB MMP12 ERAP2 RCAN1 WIF1 IFI27 RELN SPRR3 CAST MFAP3L FCN3 CYTL1 BAMBI LAGE3 PRKCA RPS27L MAN1A1 SP110
PPARGC1A THBS2 F12 GPX2 SERPINA3 MYH11 LCP1 KLF9 UGT2B28 PLN GPR137B CD27 DRAM1 CDC42 TM4SF4 NR2F2 TUBB2B PLS3 EIF3K CASP2 AGTR1 GSK3B ADAMDEC1 GPM6B

Decreased expression (249):
FIS1 ADO SSBP2 RPS4Y1 ALDH2 PRKAR2B CHAC1 LYN G0S2 TPSAB1 KRT19 CHI3L1 CLGN MBL2 CD9 FGL2 PTGS2 KDM5D PLBD1 RAMP1 PTN LGR5 SLC7A8 PLAAT3 BCAT2
HLA-DQA1 NEFH IDO1 SMAD7 PRDX2 ELOVL5 NIBAN1 CCNA1 FAM117A TMEM158 CPM SC5D SERPINE2 NAV3 HERPUD1 RRAGA SPON2 CAMK1 PEG10 APOBEC3G EFHD2 DEGS1 EFNB2 COMP SST
PDGFC CDC42EP3 APLP2 TGFBI RNASE1 GADD45A PLAAT4 EML3 CNPY3 FCER2 SERPINI1 P3H2 STC2 MEIS1 LRIG1 ASRGL1 ELN CCNG2 AKR7A2 DEPTOR NPY SMYD3 PRKCB KIAA0930 SKIC2
PLD3 MICAL2 BST2 LGALS3 GSTT1 SGMS1 PYCARD CHN2 LGALS1 IPO13 TLK2 CPB1 PENK TBC1D9 FST PTK2B CYP1B1 STK26 ARHGAP22 CTSH CAPG VEGFA CKAP4 RESF1 ATP13A3
NXN ASNS CPSF4 TRIB2 PYGL LDOC1 PPP1R1A DPM3 REC8 FAM3C GALNT3 RAB38 PLK2 MAMLD1 TBC1D12 ANXA4 CD1E WT1 TST MPC2 TRIO DAPK1 ZBTB18 GNA11 MAP4K5
RERE GPX1 GAS6 ANPEP CELA3A EIF1AY FBLN1 LPAR1 P4HTM REG3A DDX3Y CCR2 ITGA7 OBSL1 SRC GPR183 ABCC4 FAAH FCGRT PHACTR2 GCLC RHOD TES LGALS2 IGSF6
EPHA4 KLHDC3 ARID4A DNMT1 LIN28A DPP4 MEA1 NBL1 NANOG CTSV NSMAF VPS37C NUDT11 HPN GLIPR1 CRLF1 TSPAN15 BASP1 DVL1 INPP5A PLXNA2 BDKRB1 ZNF22 SLC7A5 LYPD1
FKBP1B CAMKK2 OPN3 UCHL1 RBFOX2 AUTS2 CHST1 SPINT1 TNFRSF14 ARMCX1 CCDC92 AGRN MBTPS1 ATP5MF FCGR2B EIF1AX CDC34 VWA1 WASF1 SEPTIN10 ARHGEF12 NISCH AZGP1 CREB1 DNAJB6
CYB5A PTP4A3 PRKCI MPPED2 SIK3 EPHX1 NFE2 GMPR EREG HDAC9 RNF41 LPAR2 XCL1 GFOD3P GRAMD4 PICALM SLC25A6 KIAA0513 SH3GLB2 RAP2B SLC2A1 SUCO LPXN CST6 DUSP5
DDIT3 ACP3 ANKRD11 GABRA1 OVGP1 RRS1 PHLDA2 DPYSL2 NEO1 ITGAM HPSE B4GALT3 ING3 SYPL1 CLCN4 ST14 KCNK3 DBF4 GRSF1 GSDME PPM1B NRGN DSE PPP1R3C
